# Macrophages Following Irf2 Knockdown GSE106895 1

Organism: Mus musculus
Source: Enrichr library RNAseq Automatic GEO Signatures Mouse
Set type: genes differentially expressed between conditions of a GEO RNA-seq study

Up-regulated or higher (250):
Aplp1 Ifit3b Myo7a Slc68a1 Acod1 Trim12c Tnk2 Stard13 Aldoc Ltbp1 Il21r Slco3a1 Pim1 Rhbdf1 Ifi47 Psma5 Tmem268 Cd274 Aoah Slamf8 Grina Pald1 Gbp6 Ptgs1 Ip6k3
Abcg1 Slc25a5 Slc23a2 Themis2 Parp10 Dmpk Kcnab1 Sall2 Isyna1 Gbp3 Ggta1 Rnf14 Igsf9 Dusp18 Slc15a3 Plau Ifit3 Mmp9 Ankrd24 Lrrc8d Rhbdf2 Stat3 Ifit2 Dcaf12 Tapbpl
Gm16867 Hk3 Trim30b Pde7b Tmem229b Uck2 Usp46 Isg15 Trafd1 Serpinb6b Glis2 Ubash3b Marco Cxcr3 Uba7 Sema4a Ptgs2 Tnfrsf14 Fcgr4 Flt1 Gm43802 Il1a Npdc1 Pfkfb3 Trim30c
Xaf1 Gbp9 Rab32 Slc45a4 Ifit1bl1 Bcap29 Vrk2 Slc39a4 Ch25h Slc36a1 P2ry12 Ms4a6d Psmb9 Rnaset2a Nod2 Sgk3 Serpinh1 Mospd1 Casp4 Nek6 Dmwd Alox5 Bank1 Irf4 Gm6654
Cyp4v3 Tmem140 Psmb8 Sco2 Casp1 Igtp Slamf9 Gm3055 Slc40a1 Atp13a2 Cept1 Psmb10 Gbp7 Rnf19b Cmpk2 Pla2g4a Trim21 Tapt1 Tlr2 Irgm1 Itga1 Rsad2 Ifit1 Tmem178 Gm10157
P2ry13 Kat2b Fpr1 Gbp2 Tmem38a Gm14288 Calcrl Tapbp Cd80 Trim12a Col22a1 Herc6 Lox Tmem231 Mrps14 Prdx5 Gm6206 Lrp5 Il13ra1 Tspan4 Cpt1a Gbp8 Plbd1 Gsr Uba52
Setd7 Pgap1 Gbp5 Bambi-ps1 H2-T22 Coa7 Ccdc88b Tlcd3a Nub1 Ddx60 Parvg Usp18 Cmtm8 Parp12 Gpr84 Sdc2 Acta2 GM21958 Lrrc42 Smpdl3b Pram1 Coro2a Polr2g Rcbtb1 Samhd1
Il17ra Dtx3 Gclm Zbp1 Tent2-ps1 Ccl5 Ttc39c Smpdl3a Entpd1 Ptprn Ccn2 Msr1 Chp2 Psme2 Acy1 Slc25a37 Slc28a2 Cd33 Npff Ptcd2 Gbp2b Cyren Atrip AW822252 Gm9574
Lacc1 Tcf7l2 Mcoln2 Ssbp2 Tuba4a Cd302 Fzd7 Sod2 Il18bp Slc31a2 Bid Saa3 Foxred2 Hmox1 Tlr4 Gm14434 Serp1 Man2a2 Irf2bpl Lair1 Gbp11 Gm10273 Agmo Klra2 Gphn
Clic5 Ccrl2 Nckap5l Dusp28 Plpp3 Cp Gfra4 Dtx3l Laptm4a Ywhaq Cdk2ap1rt Clec7a Hcar2 Tap2 Paox Gbp4 GM17535 Irak1bp1 Tgtp2 Snx10 Adpgk Tmem132a Tut4 Zfp677 Chchd10

Down-regulated or lower (250):
2700099C18Rik, 4930523C07Rik, A530064D06RIK, Abca6, Abcb1a, Adam19, Adam8, Ahcyl, AIM1, Aldh1l1, Ankle1, Ankrd33b, Anln, Hap1, Apoc2l, Apol9b, Arhgef10, Asf1b, Aspm, Atf3, Atosa, Atp10a, Rad54l, Aurka, Aurkb,
B3gnt3, BC064078, Birc5, Bst1, Bub1, Bub1b, C1ra, C4b, Capsl, Card11, Carmil1, Casp7, Cass4, Cbr2, Cc2d2a, Ccl12, Ccna2, Ccnb1, Ccnb2, Ccnf, Ccr1, Ccr2, Ccr3, Cd300e, Cd300ld,
Cd300lf, Cd5l, Cd72, Cdc20, Cdca2, Cdca3, Cdca8, Cdkn2c, Cdkn3, Cenpe, Cenpf, Cep55, Cgnl1, Cip2a, Ckap2, Ckap2l, Clspn, Ctla2a, Ctnnd2, Cx3cr1, Cxcr4, Cysltr2, Cytip, Dennd2d, Depdc1a,
Dhcr24, Cit, Dlgap5, Dusp1, Dusp10, Dynlt1-ps1, Eme1, Emp1, Enc1, Ets1, Ezh2, F13a1, Fam107b, Fhad1, Foxm1, FUT10, Fyn, Gca, Glrp1, Gm18752, Gm2541, Gm2810, Gm29397, Gm4149, Gm6505,
Gm8113, Gm8325, Gnb4, Gpr141, Gpr82, Gpsm2, Gpx1, Gsg1, H2-Q4, H2-Q6, H2-Q7, Hmmr, Icam2, Ifi203-ps, Ifi205, Ifi206, Ifi208, Ifi209, Ifi211, Ifi213, Ifi27l2a, Ifi44, Igf2bp2, Il15ra, Il1rap,
Il1rl1, Insl6, Iqgap3, Irf2, Itgax, Jun, Kif11, Kif15, Kif18b, Kif20a, Kif20b, Kif23, Kif2c, Kif4, Kifc1, Klk1b11, Knstrn, Ldlr, Lilra6, Lmnb1, Lmnb2, Ly6a, Mamdc2, Mcm10, Mcm5,
Melk, Mid1, Mill2, Mis18bp1, Misp, Mki67, Mlkl, Mmp13, Ms4a4c, mt-Nd4l, Mtmr11, Mxd3, Myo1e, Ncapd2, Ncapg, Ncaph, Ndc80, Ndrg1, Nectin4, Neil3, Nek2, Nes, Neurl1b, Nr4a1, Ntng2,
Nuf2, Nusap1, Nxpe4, Oasl1, Oit3, P2ry14, Paqr3, Parpbp, Pclaf, Pcp4l1, Pcyt1b, Pde6b, Phactr1, Phf11a, Phf11d, Pif1, Pik3ip1, Pimreg, Pkmyt1, Plaat3, Plk1, Plxdc2, Pmaip1, Prc1, Prr11,
Rab19, Racgap1, Rad51ap1, Rcn1, Rnase6, Rrm2, Sel1l3, Septin6, Sgcb, Sgo2a, Sh2d1b1, Shcbp1, Shfl, Shisa9, Ska2, Slc43a3, Slfn4, Spag5, Spc24, Spc25, Spdl1, Spn, St3gal6, Stap1, Stat2,
Stil, Stmn1, Tgm2, Thbs1, Timeless, Tk1, Tmem154, Tmem63a, Tmod1, Tmsb10, Tnfsf13b, Tnfsf8, Top2a, Tpm4, Tpx2, Treml2, Trim59, Troap, Ttk, Ube2c, Uhrf1, Vegfa, Rad51, Zgrf1, Zmynd15

Study: GSE106895
